# CPC005 A549 24H-mitoxantrone dihydrochloride-10.0

Organism: Homo sapiens
Source: Enrichr library LINCS L1000 Chem Pert
Set type: genes differentially expressed after treatment with a drug or compound
Resource: https://clue.io/

Up-regulated or higher (120):
- ABCA5 (ATP binding cassette subfamily A member 5)
- ABI2 (abl interactor 2)
- ALOX5AP (arachidonate 5-lipoxygenase activating protein)
- ALPK1 (alpha kinase 1)
- AP2S1 (adaptor related protein complex 2 subunit sigma 1)
- APOE (apolipoprotein E)
- ARL4A (ARF like GTPase 4A)
- ARPC2 (actin related protein 2/3 complex subunit 2)
- ARSD (arylsulfatase D)
- ART3 (ADP-ribosyltransferase 3 (inactive))
- ASAP2 (ArfGAP with SH3 domain, ankyrin repeat and PH domain 2)
- ASB4 (ankyrin repeat and SOCS box containing 4)
- ASGR2 (asialoglycoprotein receptor 2)
- ASH1L (ASH1 like histone lysine methyltransferase)
- ATG9A (autophagy related 9A)
- ATP2B2 (ATPase plasma membrane Ca2+ transporting 2)
- BLOC1S1 (biogenesis of lysosomal organelles complex 1 subunit 1)
- C6orf62 (chromosome 6 open reading frame 62)
- CA3 (carbonic anhydrase 3)
- CA4 (carbonic anhydrase 4)
- CALD1 (caldesmon 1)
- CALU (calumenin)
- CASC3 (CASC3 exon junction complex subunit)
- CASP6 (caspase 6)
- CCDC177 (coiled-coil domain containing 177)
- CCHCR1 (coiled-coil alpha-helical rod protein 1)
- CCKBR (cholecystokinin B receptor)
- CCND3 (cyclin D3)
- CD180 (CD180 molecule)
- CD4 (CD4 molecule)
- CD80 (CD80 molecule)
- CHMP4A (charged multivesicular body protein 4A)
- CLDND1 (claudin domain containing 1)
- CLEC4M (C-type lectin domain family 4 member M)
- CMAS (cytidine monophosphate N-acetylneuraminic acid synthetase)
- CREB3L1 (cAMP responsive element binding protein 3 like 1)
- CYLD (CYLD lysine 63 deubiquitinase)
- DDB2 (damage specific DNA binding protein 2)
- DDIT4 (DNA damage inducible transcript 4)
- DDX31 (DEAD-box helicase 31)
- DGCR6L (DiGeorge syndrome critical region gene 6 like)
- DICER1 (dicer 1, ribonuclease III)
- DLEC1 (DLEC1 cilia and flagella associated protein)
- DNAH3 (dynein axonemal heavy chain 3)
- DPYD (dihydropyrimidine dehydrogenase)
- DST (dystonin)
- EI24 (EI24 autophagy associated transmembrane protein)
- ELAVL2 (ELAV like RNA binding protein 2)
- ENC1 (ectodermal-neural cortex 1)
- ENTPD4 (ectonucleoside triphosphate diphosphohydrolase 4)
- EPHX2 (epoxide hydrolase 2)
- FBXO24 (F-box protein 24)
- FOXC2 (forkhead box C2)
- GDF10 (growth differentiation factor 10)
- GMDS (GDP-mannose 4,6-dehydratase)
- GUF1 (GTP binding elongation factor GUF1)
- GULP1 (GULP PTB domain containing engulfment adaptor 1)
- HDAC6 (histone deacetylase 6)
- HEBP1 (heme binding protein 1)
- HESX1 (HESX homeobox 1)
- HLF (HLF transcription factor, PAR bZIP family member)
- HLTF (helicase like transcription factor)
- HSPA13 (heat shock protein family A (Hsp70) member 13)
- HSPA1L (heat shock protein family A (Hsp70) member 1 like)
- IFNAR1 (interferon alpha and beta receptor subunit 1)
- IFT122 (intraflagellar transport 122)
- IL6ST (interleukin 6 cytokine family signal transducer)
- ITCH (itchy E3 ubiquitin protein ligase)
- ITM2B (integral membrane protein 2B)
- KATNA1 (katanin catalytic subunit A1)
- KBTBD2 (kelch repeat and BTB domain containing 2)
- KCND3 (potassium voltage-gated channel subfamily D member 3)
- KCNK7 (potassium two pore domain channel subfamily K member 7)
- KCNMA1 (potassium calcium-activated channel subfamily M alpha 1)
- KDM4A (lysine demethylase 4A)
- KIF18B (kinesin family member 18B)
- KIRREL1 (kirre like nephrin family adhesion molecule 1)
- KRT16 (keratin 16)
- LOXL1 (lysyl oxidase like 1)
- LSM14A (LSM14A mRNA processing body assembly factor)
- MAGOHB (mago homolog B, exon junction complex subunit)
- MAP7D1 (MAP7 domain containing 1)
- MAPRE3 (microtubule associated protein RP/EB family member 3)
- MBNL2 (muscleblind like splicing regulator 2)
- MTERF3 (mitochondrial transcription termination factor 3)
- NCAPD2 (non-SMC condensin I complex subunit D2)
- NOL3 (nucleolar protein 3)
- NOP14-AS1 (NOP14 antisense RNA 1)
- NOX4 (NADPH oxidase 4)
- NPM1 (nucleophosmin 1)
- NPM3 (nucleophosmin/nucleoplasmin 3)
- NR3C1 (nuclear receptor subfamily 3 group C member 1)
- NSUN5 (NOP2/Sun RNA methyltransferase 5)
- NSUN5P1 (NSUN5 pseudogene 1)
- NTRK2 (neurotrophic receptor tyrosine kinase 2)
- NUP214 (nucleoporin 214)
- OAT (ornithine aminotransferase)
- ODR4 (odr-4 GPCR localization factor homolog)
- OGT (O-linked N-acetylglucosamine (GlcNAc) transferase)
- P4HA2 (prolyl 4-hydroxylase subunit alpha 2)
- PAGR1 (PAXIP1 associated glutamate rich protein 1)
- PGGT1B (protein geranylgeranyltransferase type I subunit beta)
- PNLIPRP1 (pancreatic lipase related protein 1)
- PNMA2 (PNMA family member 2)
- PTPRJ (protein tyrosine phosphatase receptor type J)
- RASGRF1 (Ras protein specific guanine nucleotide releasing factor 1)
- STAT3 (signal transducer and activator of transcription 3)
- STXBP1 (syntaxin binding protein 1)
- TBC1D1 (TBC1 domain family member 1)
- TCP10L (t-complex 10 like)
- TMEM186 (transmembrane protein 186)
- TP53BP1 (tumor protein p53 binding protein 1)
- TRAM2 (translocation associated membrane protein 2)
- TRIM13 (tripartite motif containing 13)
- UBE2C (ubiquitin conjugating enzyme E2 C)
- WSB1 (WD repeat and SOCS box containing 1)
- ZNF287 (zinc finger protein 287)
- ZNF329 (zinc finger protein 329)
- ZWILCH (zwilch kinetochore protein)
- ZWINT (ZW10 interacting kinetochore protein)

Down-regulated or lower (135):
AAK1 ABCB6 ABCC6 ABCC8 ACRV1 ACTL6B ACTL8 ACTR5 ADAM19 ADAM20 ADAM28 ADAMTS7 ADGRA2 ADGRE3 ADO AGPAT2 AGPAT5 AGRN ALDH6A1 ALPG ALPK3 AMBRA1 AMIGO2 ANKRA2 ANKRD12
APEH APOA1 APPBP2 ARL4C ASB1 ASMT ATP5MJ ATP6V1D AURKA AURKB BACH1 BEND5 BEX4 CACNA1I CACNB1 CALML3 CALML4 CALU CAPN1 CAPNS1 CAPRIN1 CASKIN2 CASP10 CASP2 CCNP
CCR10 CD1B CD81 CDHR1 CEP85 CES1 CHD9 CHL1 CHRNG CLCC1 CLN3 COL11A1 COL4A6 COMT CRK CSGALNACT2 CUEDC1 CYB5B CYP1A1 CYP2D6 DAXX DCAKD DDR1 DPY19L2P2 EHD1
EP300 EPB41L1 ESR1 EXT2 FBXO5 FOLH1 GABRG2 GFI1B GJB5 GK GLP2R GNB3 GPATCH3 GPRASP3 GPX7 GUCY1A2 GYG2 H2AC4 HFE IGHA1 IKBKE IL1B IL4R KIF14 KNOP1
LAGE3 MYRF NENF NPRL2 NTRK2 NUP62 POU2F1 POU2F2 PRAF2 PRKACA PSME2 PTPRC QTMAN RETREG2 RPL39L RPN1 SATB1 SGF29 ST6GALNAC2 STAT5B TFDP1 THAP11 TIMM17B TRAM2 TSLIG2
UFM1 WASF3 WASHC3 ZC2HC1C ZNF839 ZNF93 ZNHIT1 ZNRF4 ZP2 ZRSR2
